Organism: Mus musculus
Source: Enrichr library RNAseq Automatic GEO Signatures Mouse
Set type: genes differentially expressed between conditions of a GEO RNA-seq study

Up-regulated or higher (250):
2410024N13Rik, 2610005L07Rik, Abca7, Abca8a, Abcb6, Abcd4, Abhd12b, Acad10, Acadvl, Adam8, Adamts10, Adamts15, Adamts9, Adamtsl4, Adcy6, Adcy7, Agbl5, Agrn, Ahsa2, Aifm3, Akap8l, Aldh1l2, Anapc2, Anapc5, Ankrd13d,
Ankzf1, Apeh, Arhgef1, Atad3a, Atg16l2, Atxn7l2, Carmil3, Cc2d1b, Ccdc141, Ccnl2, Cdan1, Cdhr2, Celsr3, Cep192, Cep85l, Chkb, Chrd, Clasrp, Clcn2, Coq6, Cpne6, Ctsf, Cyfip1, Cyth3, Dcaf11,
Dcdc2c, Dcun1d2, Ddx23, Ddx39a, Ddx41, Ddx51, Dennd6b, Dgat1, Dgka, Dgkd, Dgkq, Dhx33, Dicer1, Dpp7, Dpysl4, Dus1l, Ece2, Edc4, Efemp2, Eme2, Eml6, Ermard, Fdxr, Fhl1, Flii,
Flnb, Flt3, Fmnl3, Foxred1, Gba1, Gcdh, Gcn1, Gdpd2, Gga3, Gls2, GM10025, Gm10175, Gm14150, Gm15665, Gm20605, Gm21244, Gm3164, Gm3257, Gm3383, Gm38356, Gm44984, Gm4707, Gm5380, Gpr161, Gtf3c2,
Gtpbp2, Ppox, Hdac3, Hdac6, Hectd3, Idh3g, Ift172, Ikbkb, Il11ra1, Inpp5b, Ints11, Ints3, Iqce, Iqgap1, Irf9, Itga10, Itga7, Itih3, Kif13a, Kif21b, Kif3b, Klhl17, L3mbtl1, Lrrc45, Lss,
Lysmd3, Madd, Mamdc4, Map3k12, Map4k2, Mapda, Mars1, Mcoln1, Med12, Med24, Mks1, Mrps9, Mms19, Msh4, Mtmr11, Mtmr4, Mus81, Mybbp1a, Myh6, Myo19, Myo1c, Myo9b, Nbas, Nbeal2, Neil1,
Nelfb, Nktr, Nle1, Nlrp2, Nphp3, Npr2, Nrbp1, Nrbp2, Nup85, Odf2, Osbpl7, Pank4, Pdpr, Phka1, Pias3, Pla2g3, Pla2g4b, Pla2g4c, Plcg1, Plod3, Plxna3, Plxnb3, Pnpla6, Polr3a, Pomt1,
Pop1, Ppip5k1, Ppp4r1, Pkd1, Prl8a1, Psmc3ip, Tep1, Ptpru, Purg, Qars1, Rapgef3, Rbm3, Pan2, Rec8, Recql5, Rnf112, Rnf31, RP23-114A6.7, Rps6kb2, Rttn, Safb2, Sec14l5, Sec61a2, Septin4, Sgsm3,
Shkbp1, Skic2, Slc22a5, Slc5a6, Slco1a6, Smpd2, Snapc4, Snx17, Snx32, Spag5, Spg7, Srpk3, Ssh3, Stab1, Stard9, Stat2, Strip1, Sugp1, Szt2, Tarbp1, Tars2, Tbk1, Telo2, Tln1, Tmc6,
Tmem72, Tnfrsf22, Tpcn2, Traf3, Traf7, Trafd1, Trmt1, Trmt2a, Tsc1, Tsc2, Ttll4, Tubgcp6, U2af1l4, Usp11, Usp19, Vezt, Vmn2r85, Vps16, Vps8, Wdr97, Xkr8, Zbed4, Zfyve19, Zmym3, Zswim8

Down-regulated or lower (250):
Ebf1, Nhlh2, Marcks, Dgat2, Phlda1, Fbxl14, Rraga, Trim8, Plp1, Spry2, Nova2, Ptms, Dact3, Prmt8, Grm1, Klk14, Hsp90ab1, Ywhae, Ywhaz, Nsg2, C2cd4c, Mrfap1, Phactr1, Rasgrp1, Pip4k2b,
Anks1b, Ntrk2, Tnfrsf21, Peg12, Ndfip1, Myt1l, Tceal6, Plppr4, Map7d2, Chmp3, Rbfox3, Tril, Ffar2, Gbp7, Foxp1, Rgs5, Dynll2, Irf2bp2, Hydin, Ccl28, Hnrnpa0, Syn1, mt-Nd5, Pcsk2, Arf3,
Lrrc46, Fbxl16, Atp2b4, Cfap210, Zbtb20, Pou3f1, Yeats4, Cnksr2, Rsu1, Radx, Cfl1, Cdr1, Nap1l2, Kcnv1, Pnrc1, Frrs1l, Hmgb1, Htr2a, Atp1b1, Fkbp1a, Adamts5, Gm45062, Nol4, Rgs7bp, Rap2b,
Camk2a, Rtf1, Gm20537, Hmgb3, Elavl3, Nucks1, Rhox8, Nrgn, BC030336, Tenm2, Spred2, Ptma, Irf2bpl, Ntrk3, Tspan7, Sox9, Pianp, Purb, Meis1, Zfp503, Ppp2r2a, Alkbh5, Igsf11, Arhgdib, Dnajb14,
Elmo1, Selenok, Tcf7l2, Cdkn1a, Sst, Slc1a2, Kcnk2, Eif2a, BC005624, Isoc1, Scn2b, Pou3f3, Hba-a1, Itm2c, Rbfox1, Ccdc107, Mdga2, Slc1a3, Ksr2, AC168977.1, Jund, Mal, Dbx2, Cntnap2, Schip1,
Gm16204, Stim2, Nudt3, Mrpl1, Nedd4l, Spop, Pbx1, Cbx4, Rit2, Arl15, Sdc4, H2ax, Ubqln2, Gpr27, Gnao1, Dnajc8, Sod2, Vamp2, Ntm, Ncam1, Meis2, Trim26, Slc35f1, Tceal3, Fgf7,
Cdc42ep4, Pfn1, Cmip, Selenop, Snx3, Rnf150, Ubxn4, Fbxw7, Spock3, Six3, Ms4a6c, Hs3st4, Spin1, Prelp, Nefl, Pcp4l1, Cx3cr1, Tox2, Frat1, Fn3krp, Bex3, Sumo3, Anp32b, Nat14, Ssbp3,
Erg, Gabrb2, Trim2, H1f0, St8sia2, Inpp1, Hal, Glis3, Nrxn2, Cacng2, Gm15807, Zmat3, Foxp2, Sirt3, Tspan5, Ppp3ca, Rgs20, St8sia3, Pcp4, Cplx2, Gnaz, Snx7, Zbtb7a, Dbpht2, Skp1,
Sox8, Cox8a, Tmem158, Camk2n1, Prkce, Gm14917, Hsp90aa1, Dpysl2, Slitrk5, Foxo1, Nsg1, Ptn, Tacr1, Ube2e2, Celf4, Usp46, 4930444P10Rik, Bco1, Kctd6, Msi2, Actb, Ywhag, Cacng4, Fgf14, Chst1,
Slc35f3, Fmn2, Fam163b, Dnah6, Sv2c, Dnal1, Grap, Bag5, Atp5mc2, Grin2b, Rab7, Zrsr2-ps1, Elavl1, Mef2c, Wasf1, Msl1, Dab1, Gsr, Pfdn2, Grb2, Taf3, Cnga1, Thsd7a, Insrr, H1f4

Gene list: Bnst Social Defeat Csds GSE122840 2
Study: GSE122840
